Set: OTS514_HepG2/C3A
Species: Homo sapiens
Database: Harmonizome dataset Tahoe Therapeutics Tahoe 100M Perturbation Atlas
Description: OTS514 perturbation in HepG2/C3A cell line (Tahoe Therapeutics)
Set type: drug perturbation
Association: gene-drug perturbation associations by differential expression of gene following drug perturbation
Measurement: gene expression by RNA-seq

Increased expression (100):
- IGF2 (insulin like growth factor 2)
- EEF2 (eukaryotic translation elongation factor 2)
- EEF1G (eukaryotic translation elongation factor 1 gamma)
- HIVEP2 (HIVEP zinc finger 2)
- CCNL1 (cyclin L1)
- HSPH1 (heat shock protein family H (Hsp110) member 1)
- HSP90AA1 (heat shock protein 90 alpha family class A member 1)
- FTH1 (ferritin heavy chain 1)
- PSME4 (proteasome activator subunit 4)
- EEF1A1 (eukaryotic translation elongation factor 1 alpha 1)
- ABTB2 (ankyrin repeat and BTB domain containing 2)
- PDLIM5 (PDZ and LIM domain 5)
- FHIP1A (FHF complex subunit HOOK interacting protein 1A)
- AAK1 (AP2 associated kinase 1)
- NRIP1 (nuclear receptor interacting protein 1)
- ZFAND3 (zinc finger AN1-type containing 3)
- DNAJC3 (DnaJ heat shock protein family (Hsp40) member C3)
- MYO1B (myosin IB)
- DTNA (dystrobrevin alpha)
- BTAF1 (B-TFIID TATA-box binding protein associated factor 1)
- MKLN1 (muskelin 1)
- SERTAD2 (SERTA domain containing 2)
- DDIT4 (DNA damage inducible transcript 4)
- EPS8 (EGFR pathway substrate 8, signaling adaptor)
- CCNY (cyclin Y)
- SIK3 (SIK family kinase 3)
- PTP4A1 (protein tyrosine phosphatase 4A1)
- GBE1 (1,4-alpha-glucan branching enzyme 1)
- TBL1XR1 (TBL1X/Y related 1)
- PPP1R13B (protein phosphatase 1 regulatory subunit 13B)
- ZEB1 (zinc finger E-box binding homeobox 1)
- PCCA (propionyl-CoA carboxylase subunit alpha)
- GAREM1 (GRB2 associated regulator of MAPK1 subtype 1)
- SLC41A2 (solute carrier family 41 member 2)
- MXD1 (MAX dimerization protein 1)
- JAK1 (Janus kinase 1)
- PABPC1 (poly(A) binding protein cytoplasmic 1)
- ABHD5 (abhydrolase domain containing 5, lysophosphatidic acid acyltransferase)
- DHRS2 (dehydrogenase/reductase 2)
- WAC (WW domain containing adaptor with coiled-coil)
- INTS6 (integrator complex subunit 6)
- LARGE1 (LARGE xylosyl- and glucuronyltransferase 1)
- MED13L (mediator complex subunit 13L)
- KCMF1 (potassium channel modulatory factor 1)
- USP6NL (USP6 N-terminal like)
- RPL4 (ribosomal protein L4)
- ZNF207 (zinc finger protein 207)
- STRN3 (striatin 3)
- NCKAP1 (NCK associated protein 1)
- RBM33 (RNA binding motif protein 33)
- NFKB1 (nuclear factor kappa B subunit 1)
- FUS (FUS DNA/RNA binding protein)
- BIRC3 (baculoviral IAP repeat containing 3)
- UBR4 (ubiquitin protein ligase E3 component n-recognin 4)
- CLIC4 (CLIC family member 4)
- FXR1 (FMR1 autosomal homolog 1)
- HIVEP1 (HIVEP zinc finger 1)
- HSPA1B (heat shock protein family A (Hsp70) member 1B)
- TENT4A (terminal nucleotidyltransferase 4A)
- PICALM (phosphatidylinositol binding clathrin assembly protein)
- ATXN2L (ataxin 2 like)
- PAWR (pro-apoptotic WT1 regulator)
- KDM6A (lysine demethylase 6A)
- HOOK2 (hook microtubule tethering protein 2)
- PUM2 (pumilio RNA binding family member 2)
- HSPA8 (heat shock protein family A (Hsp70) member 8)
- CAMTA1 (calmodulin binding transcription activator 1)
- FLNA (filamin A)
- SPAG9 (sperm associated antigen 9)
- FBXO42 (F-box protein 42)
- OLA1 (Obg like ATPase 1)
- ROBO1 (roundabout guidance receptor 1)
- NUP153 (nucleoporin 153)
- NEDD4L (NEDD4 like E3 ubiquitin protein ligase)
- QKI (QKI, KH domain containing RNA binding)
- BHLHE40 (basic helix-loop-helix family member e40)
- SOS1 (SOS Ras/Rac guanine nucleotide exchange factor 1)
- OGT (O-linked N-acetylglucosamine (GlcNAc) transferase)
- ACTR3 (actin related protein 3)
- ERN1 (endoplasmic reticulum to nucleus signaling 1)
- USP47 (ubiquitin specific peptidase 47)
- NFAT5 (nuclear factor of activated T cells 5)
- IARS1 (isoleucyl-tRNA synthetase 1)
- TSC22D2 (TSC22 domain family member 2)
- SPRED2 (sprouty related EVH1 domain containing 2)
- ELOVL5 (ELOVL fatty acid elongase 5)
- ARL5B (ARF like GTPase 5B)
- TLE4 (TLE family member 4, transcriptional corepressor)
- PDZD8 (PDZ domain containing 8)
- ZNF451 (zinc finger protein 451)
- RAPGEF1 (Rap guanine nucleotide exchange factor 1)
- CNNM4 (cyclin and CBS domain divalent metal cation transport mediator 4)
- LCN2 (lipocalin 2)
- SCFD1 (sec1 family domain containing 1)
- FOXO1 (forkhead box O1)
- SOD2 (superoxide dismutase 2)
- YTHDC1 (YTH N6-methyladenosine RNA binding protein C1)
- MYO6 (myosin VI)
- ARIH1 (ariadne RBR E3 ubiquitin protein ligase 1)
- INSIG2 (insulin induced gene 2)

Decreased expression (100):
- SERPINA1 (serpin family A member 1)
- AKAP12 (A-kinase anchoring protein 12)
- SERPINA3 (serpin family A member 3)
- MT2A (metallothionein 2A)
- SERPINE1 (serpin family E member 1)
- ENO1 (enolase 1)
- EHBP1 (EH domain binding protein 1)
- APOA2 (apolipoprotein A2)
- MAML2 (mastermind like transcriptional coactivator 2)
- TIMP1 (TIMP metallopeptidase inhibitor 1)
- DSPP (dentin sialophosphoprotein)
- SLC38A2 (solute carrier family 38 member 2)
- GPC6 (glypican 6)
- GAPDH (glyceraldehyde-3-phosphate dehydrogenase)
- ITGA2 (integrin subunit alpha 2)
- APOB (apolipoprotein B)
- FN1 (fibronectin 1)
- ERRFI1 (ERBB receptor feedback inhibitor 1)
- NPAS2 (neuronal PAS domain protein 2)
- C3 (complement C3)
- FRMD5 (FERM domain containing 5)
- DST (dystonin)
- PEG3 (paternally expressed 3)
- ZMYND8 (zinc finger MYND-type containing 8)
- ZBTB20 (zinc finger and BTB domain containing 20)
- TMSB10 (thymosin beta 10)
- TPT1 (tumor protein, translationally-controlled 1)
- IGFBP1 (insulin like growth factor binding protein 1)
- TM4SF1 (transmembrane 4 L six family member 1)
- GPC3 (glypican 3)
- TPM4 (tropomyosin 4)
- ITGB1 (integrin subunit beta 1)
- NKD1 (NKD inhibitor of Wnt signaling pathway 1)
- STAT1 (signal transducer and activator of transcription 1)
- VCL (vinculin)
- HSP90B1 (heat shock protein 90 beta family member 1)
- DOCK4 (dedicator of cytokinesis 4)
- CP (ceruloplasmin)
- RPS8 (ribosomal protein S8)
- LRMDA (leucine rich melanocyte differentiation associated)
- SAMD4A (sterile alpha motif domain containing 4A)
- RNF213 (ring finger protein 213)
- DCBLD2 (discoidin, CUB and LCCL domain containing 2)
- RPS19 (ribosomal protein S19)
- RPS24 (ribosomal protein S24)
- FTL (ferritin light chain)
- ITPR2 (inositol 1,4,5-trisphosphate receptor type 2)
- ASPH (aspartate beta-hydroxylase)
- SOX5 (SRY-box transcription factor 5)
- IFITM1 (interferon induced transmembrane protein 1)
- EGR1 (early growth response 1)
- ELL2 (elongation factor for RNA polymerase II 2)
- PTCHD4 (patched domain containing 4)
- ACSL4 (acyl-CoA synthetase long chain family member 4)
- ROCK2 (Rho associated coiled-coil containing protein kinase 2)
- APOE (apolipoprotein E)
- PLIN2 (perilipin 2)
- ITGA1 (integrin subunit alpha 1)
- RRBP1 (ribosome binding protein 1)
- RPS27A (ribosomal protein S27a)
- RPS6 (ribosomal protein S6)
- PDGFB (platelet derived growth factor subunit B)
- GPAM (glycerol-3-phosphate acyltransferase, mitochondrial)
- LRRTM4 (leucine rich repeat transmembrane neuronal 4)
- B2M (beta-2-microglobulin)
- GMDS (GDP-mannose 4,6-dehydratase)
- RERE (arginine-glutamic acid dipeptide repeats)
- SLC2A3 (solute carrier family 2 member 3)
- DNAH17 (dynein axonemal heavy chain 17)
- KRT18 (keratin 18)
- EIF2AK2 (eukaryotic translation initiation factor 2 alpha kinase 2)
- RPL31 (ribosomal protein L31)
- ATP10A (ATPase phospholipid transporting 10A (putative))
- VPS54 (VPS54 subunit of GARP complex)
- AHNAK (AHNAK nucleoprotein)
- TMEM123 (transmembrane protein 123)
- RPL11 (ribosomal protein L11)
- PARP14 (poly(ADP-ribose) polymerase family member 14)
- RPS29 (ribosomal protein S29)
- MAGI2 (membrane associated guanylate kinase, WW and PDZ domain containing 2)
- RPL37A (ribosomal protein L37a)
- TRIM26 (tripartite motif containing 26)
- BMPR2 (bone morphogenetic protein receptor type 2)
- ATP1A4 (ATPase Na+/K+ transporting subunit alpha 4)
- CALM2 (calmodulin 2)
- ATP1B1 (ATPase Na+/K+ transporting subunit beta 1)
- RPLP1 (ribosomal protein lateral stalk subunit P1)
- RPLP2 (ribosomal protein lateral stalk subunit P2)
- RPS14 (ribosomal protein S14)
- PTTG1IP (PTTG1 interacting protein)
- PERP (p53 apoptosis effector related to PMP22)
- RPL12 (ribosomal protein L12)
- SCN9A (sodium voltage-gated channel alpha subunit 9)
- AMBP (alpha-1-microglobulin/bikunin precursor)
- FERMT1 (FERM domain containing kindlin 1)
- RPS21 (ribosomal protein S21)
- RIGI (RNA sensor RIG-I)
- SPATS2L (spermatogenesis associated serine rich 2 like)
- ITGAV (integrin subunit alpha V)
- S100A9 (S100 calcium binding protein A9)
